Organism: Homo sapiens
Source: Harmonizome dataset Carcinogenome Chemical Perturbation Carcinogenicity Signatures
Set type: small molecule perturbation
Association: gene-small molecule perturbation associations by differential expression of gene following small molecule perturbation
Measurement: gene expression by L1000 assay

Increased expression (15):
- CXCL2 (C-X-C motif chemokine ligand 2)
- ABHD6 (abhydrolase domain containing 6, acylglycerol lipase)
- CASP2 (caspase 2)
- ACAA1 (acetyl-CoA acyltransferase 1)
- ATP11B (ATPase phospholipid transporting 11B (putative))
- CEBPD (CCAAT enhancer binding protein delta)
- PHKA1 (phosphorylase kinase regulatory subunit alpha 1)
- TIMM17B (translocase of inner mitochondrial membrane 17B)
- NGRN (neugrin, neurite outgrowth associated)
- DNASE1L3 (deoxyribonuclease 1L3)
- CIB1 (calcium and integrin binding 1)
- CISD1 (CDGSH iron sulfur domain 1)
- TIPARP (TCDD inducible poly(ADP-ribose) polymerase)
- POP7 (POP7 ribonuclease P/MRP subunit)
- MZT2A (mitotic spindle organizing protein 2A)

Decreased expression (8):
- C2CD5 (C2 calcium dependent domain containing 5)
- PSIP1 (PC4 and SRSF1 interacting protein 1)
- IFRD2 (interferon related developmental regulator 2)
- SLC35B1 (solute carrier family 35 member B1)
- SEMA3B (semaphorin 3B)
- RFC2 (replication factor C subunit 2)
- BASP1 (brain abundant membrane attached signal protein 1)
- SERF1A (small EDRK-rich factor 1A)

Gene set: CRCGN016_MCF10A.TP53.M_24H:E03
indole 11.27 um perturbation at 24 h in MCF10A.TP53.M (Carcinogenome)
